Set: BRD-A45498368_WYE-125132_MDAMB231_24_h_0.04_um
Species: Homo sapiens
Database: Harmonizome dataset LINCS L1000 CMAP Signatures of Differentially Expressed Genes for Small Molecules
Set type: small molecule perturbation
Association: gene-small molecule associations by differential expression of gene following small molecule perturbation
Measurement: gene expression by L1000 assay

Increased expression (39):
- ABCC5 (ATP binding cassette subfamily C member 5)
- AKR1B1 (aldo-keto reductase family 1 member B)
- BHLHE41 (basic helix-loop-helix family member e41)
- CCL18 (C-C motif chemokine ligand 18)
- CD55 (CD55 molecule (Cromer blood group))
- CDIPT (CDP-diacylglycerol--inositol 3-phosphatidyltransferase)
- CDK5RAP3 (CDK5 regulatory subunit associated protein 3)
- CLDN1 (claudin 1)
- CLIC5 (CLIC family member 5)
- CXCL2 (C-X-C motif chemokine ligand 2)
- DAB2 (DAB adaptor protein 2)
- EFNA1 (ephrin A1)
- FABP5 (fatty acid binding protein 5)
- FXR1 (FMR1 autosomal homolog 1)
- GPX3 (glutathione peroxidase 3)
- IFITM1 (interferon induced transmembrane protein 1)
- INHBA (inhibin subunit beta A)
- LAMP2 (lysosome associated membrane protein 2)
- LYPD1 (LY6/PLAUR domain containing 1)
- MYC (MYC proto-oncogene, bHLH transcription factor)
- NPIPB3 (nuclear pore complex interacting protein family member B3)
- PBXIP1 (PBX homeobox interacting protein 1)
- PIK3IP1 (phosphoinositide-3-kinase interacting protein 1)
- PLAU (plasminogen activator, urokinase)
- RABAC1 (Rab acceptor 1)
- RPL36 (ribosomal protein L36)
- RTN2 (reticulon 2)
- SDCBP (syndecan binding protein)
- SGK1 (serum/glucocorticoid regulated kinase 1)
- SPARCL1 (SPARC like 1)
- SQSTM1 (sequestosome 1)
- SULT1C2 (sulfotransferase family 1C member 2)
- TLE1 (TLE family member 1, transcriptional corepressor)
- TM4SF1 (transmembrane 4 L six family member 1)
- TNFSF10 (TNF superfamily member 10)
- TPP1 (tripeptidyl peptidase 1)
- TUBA1A (tubulin alpha 1a)
- YPEL5 (yippee like 5)
- ZC2HC1A (zinc finger C2HC-type containing 1A)

Decreased expression (38):
- ADM (adrenomedullin)
- AK4 (adenylate kinase 4)
- AMMECR1 (AMMECR nuclear protein 1)
- CA12 (carbonic anhydrase 12)
- CA2 (carbonic anhydrase 2)
- CCL19 (C-C motif chemokine ligand 19)
- CDC25A (cell division cycle 25A)
- CDKN3 (cyclin dependent kinase inhibitor 3)
- CKS2 (CDC28 protein kinase regulatory subunit 2)
- CTPS1 (CTP synthase 1)
- CXCL12 (C-X-C motif chemokine ligand 12)
- DDIT4 (DNA damage inducible transcript 4)
- FCER1A (Fc epsilon receptor Ia)
- GINS1 (GINS complex subunit 1)
- H2AX (H2A.X variant histone)
- H4C3 (H4 clustered histone 3)
- HLA-DQA1 (major histocompatibility complex, class II, DQ alpha 1)
- HMGB2 (high mobility group box 2)
- ICMT (isoprenylcysteine carboxyl methyltransferase)
- LMNB1 (lamin B1)
- MYB (MYB proto-oncogene, transcription factor)
- MYBL2 (MYB proto-oncogene like 2)
- NPY (neuropeptide Y)
- NPY1R (neuropeptide Y receptor Y1)
- NSD2 (nuclear receptor binding SET domain protein 2)
- PRC1 (protein regulator of cytokinesis 1)
- PTGER3 (prostaglandin E receptor 3)
- RAD23B (RAD23 nucleotide excision repair protein B)
- RCAN2 (regulator of calcineurin 2)
- SCGB2A2 (secretoglobin family 2A member 2)
- SLBP (stem-loop histone mRNA binding protein)
- SLC1A4 (solute carrier family 1 member 4)
- SPP1 (secreted phosphoprotein 1)
- TOX3 (TOX high mobility group box family member 3)
- TUBG1 (tubulin gamma 1)
- UBE2S (ubiquitin conjugating enzyme E2 S)
- ZBTB18 (zinc finger and BTB domain containing 18)
- ZWINT (ZW10 interacting kinetochore protein)
